CRCGN010_HEPG2_24H:E02
Homo sapiens, Harmonizome dataset Carcinogenome Chemical Perturbation Carcinogenicity Signatures

o,o-dimethyl s-[(4-oxo-1,2,3-benzotriazin-3(4h)-yl)methyl] dithiophosphate 10.6 um perturbation at 24 h in HEPG2 (Carcinogenome)

Set type: small molecule perturbation
Association: gene-small molecule perturbation associations by differential expression of gene following small molecule perturbation
Measurement: gene expression by L1000 assay

Increased expression (45):
- PPARG (peroxisome proliferator activated receptor gamma)
- NUDT9 (nudix hydrolase 9)
- GSTZ1 (glutathione S-transferase zeta 1)
- STK10 (serine/threonine kinase 10)
- P4HTM (prolyl 4-hydroxylase, transmembrane)
- LYN (LYN proto-oncogene, Src family tyrosine kinase)
- SLC27A3 (solute carrier family 27 member 3)
- EPHB2 (EPH receptor B2)
- CYCS (cytochrome c, somatic)
- MAP7 (microtubule associated protein 7)
- VAV3 (vav guanine nucleotide exchange factor 3)
- MCM3 (minichromosome maintenance complex component 3)
- HOXA10 (homeobox A10)
- RRS1 (regulator of ribosome synthesis 1)
- TENT4A (terminal nucleotidyltransferase 4A)
- PMM2 (phosphomannomutase 2)
- CHN1 (chimerin 1)
- AXIN1 (axin 1)
- PRKCH (protein kinase C eta)
- RFNG (RFNG O-fucosylpeptide 3-beta-N-acetylglucosaminyltransferase)
- EVL (Enah/Vasp-like)
- NFATC4 (nuclear factor of activated T cells 4)
- HOXA10-HOXA9 (HOXA10-HOXA9 readthrough)
- DDX42 (DEAD-box helicase 42)
- GPATCH8 (G-patch domain containing 8)
- H2BC21 (H2B clustered histone 21)
- PLS1 (plastin 1)
- TFAP2A (transcription factor AP-2 alpha)
- IKZF1 (IKAROS family zinc finger 1)
- PLA2G4A (phospholipase A2 group IVA)
- GLI3 (GLI family zinc finger 3)
- YBX2 (Y-box binding protein 2)
- APOBR (apolipoprotein B receptor)
- GSTCD (glutathione S-transferase C-terminal domain containing)
- SHC1 (SHC adaptor protein 1)
- MCCC2 (methylcrotonyl-CoA carboxylase subunit 2)
- RBM12B (RNA binding motif protein 12B)
- DGKD (diacylglycerol kinase delta)
- BEST2 (bestrophin 2)
- PLA2G12A (phospholipase A2 group XIIA)
- RIPPLY3 (ripply transcriptional repressor 3)
- NXPH4 (neurexophilin 4)
- GNAI1 (G protein subunit alpha i1)
- SATB2 (SATB homeobox 2)
- SEMA3A (semaphorin 3A)

Decreased expression (32):
- ZDHHC6 (zDHHC palmitoyltransferase 6)
- ACOT9 (acyl-CoA thioesterase 9)
- VAT1 (vesicle amine transport 1)
- KDM3A (lysine demethylase 3A)
- TLR4 (toll like receptor 4)
- ITGAE (integrin subunit alpha E)
- C2CD5 (C2 calcium dependent domain containing 5)
- ZNF586 (zinc finger protein 586)
- HERPUD1 (homocysteine inducible ER protein with ubiquitin like domain 1)
- ITGB1BP1 (integrin subunit beta 1 binding protein 1)
- ITFG1 (integrin alpha FG-GAP repeat containing 1)
- LDHD (lactate dehydrogenase D)
- CCNB2 (cyclin B2)
- FBXL12 (F-box and leucine rich repeat protein 12)
- CD58 (CD58 molecule)
- MAPK13 (mitogen-activated protein kinase 13)
- SNX11 (sorting nexin 11)
- SLC35F2 (solute carrier family 35 member F2)
- YME1L1 (YME1 like 1 ATPase)
- PLEKHJ1 (pleckstrin homology domain containing J1)
- DCK (deoxycytidine kinase)
- COMMD3 (COMM domain containing 3)
- RGS2 (regulator of G protein signaling 2)
- EIF5 (eukaryotic translation initiation factor 5)
- RNF167 (ring finger protein 167)
- RPS5 (ribosomal protein S5)
- GPN1 (GPN-loop GTPase 1)
- RRP12 (ribosomal RNA processing 12 homolog)
- MNAT1 (MNAT1 component of CDK activating kinase)
- WASHC4 (WASH complex subunit 4)
- TFF2 (trefoil factor 2)
- KAT7 (lysine acetyltransferase 7)
